Pink1 KO mouse GSE60413 sample 2265
Mus musculus, Enrichr library Gene Perturbations from GEO

Study: GSE60413
Set type: genes differentially expressed after knockdown, knockout, mutation or overexpression of the named gene
Resource: http://www.ncbi.nlm.nih.gov/geo/

Up-regulated or higher (267):
Ryr3, Nlrp3, A430105J06Rik, Gm12992, Arhgap44, C76472, Hspb6, Aqp1, 5330421F21Rik, AU019559, A530079E22Rik, Cry2, BC030343, Dennd3, AU021025, Trrap, Loxl4, Usp18, Kcnj13, 2210017G18RIK, F9, Bpifa2, LOC100503186, Prr35, A930002I21Rik,
2900092N22Rik, Teddm2, Cd99, Gm10482, 4930589P08Rik, Treml6, Crybg3, C77681, Nherf4, C030004G16Rik, Tas1r1, Bach2, Fndc8, 5730409L17Rik, LOC664787, Foxn4, Asprv1, E430024C06RIK, Bcl6b, Lce3a, Anln, Tmem210, Pan2, C430045I18Rik, Prss8,
4931403M11Rik, Slc16a3, E330022O07, Ccdc70, Wfikkn1, Acr, Kif7, Mmp2, Abca8a, Sox18, Sostdc1, Ppfibp2, F2rl1, GM3626, Tek, Mapk8ip1, Aspg, Epn3, Creb5, Irx1, 9630010G10Rik, 5830411K21RIK, Cdkn1c, Fras1, Or4c3d,
Mpo, Gbp3, Tceanc, A130009E19Rik, D230044B12Rik, Gcnt7, BC031361, GM10114, Sox17, 4930407I10Rik, Col8a2, A130088B03Rik, 2900012M01Rik, E230025N22Rik, Tmem150b, BC046401, Defb10, Reck, LOC100047123, Tmprss11a, D030029J20Rik, Sinhcaf, Slc26a4, Garin3, Nfasc,
6030426L16Rik, Klk11, 3100003M19Rik, Gan, Clec2d, Krt73, Wdhd1, Tex14, Cst12, E330037M01Rik, 9830166K06Rik, Apoh, 5730409N24Rik, 5031426D15Rik, Tectb, 4930429F24Rik, Tspoap1, 4933411D12Rik, 9430064K01Rik, Tia1, Slc2a12, Micall1, Muc2, Hectd4, Gm1123,
Folr1, 8030425K09Rik, 6530409C15Rik, C1qtnf9, Gsdmcl1, Spc24, Plscr1l1, Arhgef37, Prdm6, Lrp1, A230009B12Rik, Steap1, Nlrp5, 4732423E21Rik, Cntn5, Prl4a1, Grin2a, Zer1, LOC101056236, Sned1, C78505, D10Bwg1070e, Thsd7a, Cldn2, D13Ertd666e,
F5, Dock5, 2900072G11Rik, Krt84, Acy3, Gpx6, Lad1, Avpr1b, Slc37a2, 4930406D14Rik, Nphs1, A930036K24Rik, 4432414F05Rik, Lexis1, Prkcb, Soat2, Pisd-ps1, Eps8l2, 4833414E09Rik, GM19773, Pltp, Cerox1, 4930507A01Rik, D8Ertd503e, Col17a1,
A130004G11Rik, 2310008B10Rik, Klk6, Calml4, Cwh43, Slc4a5, LOC269472, Icam5, D530037H12Rik, Neat1, Zp2, Capn11, Hmx1, Scube3, Speer4a2, 4930562A09Rik, Mast3, Ugt2b35, Dguok, Ecrg4, Fer1l4, Ifitm1, Gm19313, 1700061I17Rik, Slc43a1,
Itih2, Stab2, Popdc2, Kcne2, AA409587, 9930031P18Rik, D1Ertd564e, 5330426L24Rik, 1700001K19Rik, Mirlet7b, LOC552882, Fmr1nb, D1Ertd75e, Cyp2e1, 5930405F01Rik, Gm9958, Syne1, Otx2, C530020B09Rik, C030013G03Rik, C230037E05RIK, Ccr4, B130020M22RIK, Slc16a4, Chst3,
9430013L14Rik, Tlr8, Cldn5, Obscn, GM4250, Gucy1a2, Npas4, Gbp2b, Dnaaf19, 5430417C01RIK, Pi4kb, 5730521K06Rik, Cldn23, Ubc, 1110019D14Rik, Chat, Tnrc18, Cd9, C030004M13Rik, C79743, 9530056K15Rik, Cdc42ep2, Dapk2, 2700005E23Rik, Myrf,
D3Ertd711e, AI314604, Mia, Bend3, 5330403D14Rik, Ttr, AU015559, Pbk, A830091E24, 5730403I07Rik, GM19322, A230001M10Rik, Itpr1, 9630050E16Rik, S100a10, Mal, Rasgef1b

Down-regulated or lower (333):
Asb12, Camk2n2, Mcf2, Tekt5, Nop58, Kcnc2, Grin3a, 2900052N01Rik, Cartpt, Lcn2, Adcyap1, Junb, Mars2, C76669, 1700010D01Rik, Fam81a, Dleu7, Sstr1, Gm21953, Tfb1m, Med9os, Ankrd34b, Slc25a18, Bcl6, Gm15085,
Clta, Vamp1, Six3os1, Hbb-b1, Napepld, Rhoc, GM19586, B230209E15Rik, Tac2, Tent5a, Mpzl2, Aard, 2900022M07Rik, Tmem252, Filip1l, D5Buc30e, Hspa1b, LOC552906, Itih3, Ppp1r3g, P2rx2, 3110001I22RIK, Slc38a5, Rnf182, Ptgs2,
Cdkn1a, Gbx2, Emx2, Itgam, Casp12, Gabra5, Xlr3b, Tafa2, Aldh1a2, Adcy8, Rlbp1, Fosl2, 4931406H21Rik, Ldoc1, Klf4, Dlk1, Plcxd2, Coro2a, Insyn2b, Gal, Frem1, Cebpb, Rin2, Ppp1r3d, Slc24a3,
Pcdh8, Samd14, Zfp458, Ccdc59, LOC100047957, Tshz2, Mrc1, D930017J03Rik, Pm20d1, Elfn1, Gem, Tmem232, Hes6, Mei4, Tnfrsf25, Klf15, 3632454L22Rik, Mtfp1, Cda, Zfp626, Lancl3, AI844685, Aldob, D5Ertd798e, Gm6756,
Ier3, Sertm1, Lmo1, Crip3, Gpx3, Lhx8, 4933431I19Rik, Zfp418, A930006K02Rik, Stbd1, Apold1, Tnnt3, Tunar, Nectin2, Pkib, Gjb6, Calb2, Ptprr, Dusp4, Igsf1, Slc18a2, Slc26a11, Cabp7, GM19512, Aars1,
Coxfa4l3, Kcnj2, Unc119, Dusp14, Sphkap, Dlx1as, Nts, Alas2, Selenon, Tceal7, Snhg14, Shc4, AU019157, Shd, Trim13, Tmem255a, P4ha2, Dnajb1, Rorb, 2310047K21Rik, Sox1, Mab21l1, Cep83os, Pnoc, Slc14a1,
Spp1, Crh, Tafa1, Pink1, Cbln4, Epgn, Wdr6, AW551984, Fosb, Tiparp, Cnih3, Zcchc13, Naa16, Swt1, Pop4, Elavl4, Gm13112, Hspa1a, Iqank1, Gcm1, Bhlhe22, Sytl4, Trhr, Etnppl, Crim1,
Pvalb, Podxl2, Gpr101, Lrig2, A430081F14RIK, Arc, Adgra1, Prkar2a, Efcab12, Mgat4c, Colec12, Ch25h, Cep290, Cckar, Tyms, H2-T11-ps, Cd83, Cpa3, Ifi47, Vash2, Pdk4, Sox8, B830007D08Rik, Rnd3, Tmt1a2,
Fut9, Tent5c, Plod2, Ccdc160, Steap2, Ino80dos, Prdm8, Nr2f2, Gm12371, Npy2r, Hap1, Stac, Gm3893, Resp18, Haus8, 6030422H21Rik, Baz1a, Lrg1, AU023762, Gbx1, Nrip3, Vat1l, Gabre, Zfp652, Hbb-b2,
Ablim3, C330006P03Rik, 4930481B07Rik, Leng1, Hba-a2, S100a9, Nfkbia, Fam20a, Bag3, Cyp3a41b, Olfml3, Gdf10, Neurod1, H2-T13, Morn3, Fabp7, Smim45, Agt, Ccl27b, Fam90a1b, 2610035F20Rik, Pde4d, Plcxd3, Mug1, Kin,
Egr2, Smox, Nefh, Gm13629, Vwc2l, Serpine1, Sult2a2, Phlda1, 6720407P12Rik, Aym1, Fzd1, Crhbp, Heph, Pafah1b3, Anxa4, 9330109K16Rik, Zfp62, Mgp, Npas1, C77626, Nbl1, Arhgef39, Trak2, Calcr, Dlx1,
1700012B09Rik, Camk2d, Phgdh, Armh4, Pcdh19, Unc5d, Zmym1, Sgk1, Klf2, Rbm3, Apoc1, Tpm2, Trpc5, Pura, Zfp189, Nnat, Mfsd2b, Nrip2, Cdh1, Ccnb2, Gabrg1, Pcdh20, Exoc3l4, Pmaip1, Tubb2a-ps2,
Zfp658, Nr4a1, Cox7a1, 4732440D04Rik, Vinac1, Cebpd, Polr1g, Khdrbs2, Sap30, Sycp3, Avp, Gpr149, Slc17a6, Igfbp3, Ccdc117, Catspere2, Dlx6, Slc22a4, Ddit4, Baiap3, Tyw2, Klf10, Folh1, C78516, Prl7a2,
Cntnap4, A130014A01Rik, D10Ertd755e, Mrap2, Irs4, Grp, Acer2, Bag2
